Organism: Homo sapiens
Source: Enrichr library LINCS L1000 Chem Pert Consensus Sigs
Set type: genes differentially expressed after treatment with a drug or compound
Resource: https://maayanlab.cloud/sigcom-lincs/#/Download

Up-regulated or higher (250):
ABCA3, ABCB1, ABCC4, ACE2, ACKR3, ACSM3, ADAM28, ADAT1, ADGRF5, ADGRG6, ADGRL2, AHR, AMACR, AMD1, ANPEP, ARHGAP17, ARMCX1, ASB13, ATP8B1, BABAM2, BEX1, BEX4, BICC1, BMI1, BTG3,
C1QA, C1QB, CALML4, CD36, CD93, CDH11, CDH2, CDH6, CDHR1, CDHR5, CDKN2C, CEACAM6, CELSR1, CHEK2, CITED2, CLIC5, CLTB, COPS4, CORO1C, COXFA4L2, CPE, CRISP3, CRYAB, CXCL12, CXCL14,
CYP4B1, DAB2, DCK, DHDDS, DHRS2, DLC1, DMBT1, DMD, DOK5, DST, DUSP2, EAF2, ECHDC2, EDNRB, EEF1A2, EFHC1, EIF1AY, EMX2, ENPEP, EOGT, EPB41L1, EPHB2, EREG, ERG, F2R,
FABP6, FABP7, FAM162A, FAM216A, FERMT2, FHL1, FHOD1, FOLR1, FRZB, GALNT1, GLIPR1, GPC1, GRIA2, GUCY1A1, GUCY1B1, HCFC1R1, HDAC9, HEY1, HIBCH, HLX, HPGD, HSD17B11, HSPA14, ICAM1, ICAM2,
IFI16, INAVA, JCHAIN, JMJD6, KCNK5, KDM5D, KIT, KRT20, LAPTM5, LIMCH1, LMNA, LMO2, LOX, LRRC17, LXN, LY86, LYN, MAF, MAFF, MAGEH1, MAGT1, MAMLD1, MAN2B1, MARCKS, MAST4,
MCFD2, MEIS1, MGLL, MGST2, MITF, MPC2, MRPL33, MS4A4A, MSLN, MX2, NAV2, NETO2, NFKBIE, NHERF1, NNMT, NR2F2, NXT1, OGFRL1, PARP2, PBX1, PDLIM2, PDLIM7, PEG10, PFKFB3, PFKP,
PGAM1, PHACTR2, PHLDA1, PHLDA2, PHTF2, PIGR, PLA2G15, PLA2G2A, PLAC8, PLAGL1, PLCE1, PLIN2, PLK2, PLOD2, PLSCR4, PLXNA2, PMEL, PNMA2, PODXL, POGLUT2, POLD2, PPP2R3A, PRKACB, PSMA7, PSMD10,
PTGER4, PTX3, QKI, RAI2, RASA4, RBKS, RGS1, RGS4, RGS5, RNASE1, RPS4Y1, RTN2, RUNX3, SAMSN1, SCG2, SEC23A, SEC24A, SELENOP, SEZ6L2, SKP1, SLC17A3, SLC22A5, SLC25A24, SLC26A2, SLC3A1,
SLC44A4, SLC4A4, SLC9A6, SNRNP25, SP100, SPATS2L, SPINK5, SPON1, SRGN, STAB1, STK17A, STUB1, SUMO3, TASOR2, TBX2, TCEA2, TCEAL9, TFEC, TFPI2, THAP11, THBD, THBS1, TMED5, TMEM47, TNS3,
TOPBP1, TPPP3, TRIM37, TRIM44, TRIP10, TSLIG3A, TSPAN4, TSPYL4, TSPYL5, TTC28, TXNDC9, TYROBP, UBE2G2, UBQLN2, UGT2A3, UPK3B, VCAM1, WEE1, WT1, XPNPEP1, YTHDF1, ZG16, ZNF512B, ZNF652, ZNF91

Down-regulated or lower (247):
ACSL3, ACTA2, ADI1, ADO, AEBP1, AIDA, AMIGO2, ANXA3, AP2B1, APOD, AQP9, ASAH1, ASNS, ASS1, ATF4, ATF5, ATP6V1G1, AUH, AURKB, BACE2, BID, BSG, BTG1, C5, CAPG,
CAV1, CCNG2, CD1B, CD1E, CD3E, CD52, CD99, CDC25B, CDCA4, CDKN2A, CDO1, CERS2, CHAC1, CHEK1, CHI3L1, CHI3L2, CHMP4A, CHN1, CHST2, CLDND1, CLU, CNPY2, CNPY3, COG2, COL1A2,
COL5A2, COL6A2, CPB1, CPB2, CRCT1, CSGALNACT1, CSTA, CTSK, CXCL5, CYB5R2, CYP27B1, CYP4F3, DAZAP2, DCLK1, DKK1, DNTT, DSP, DSTN, E2F5, EFHD1, EFNA1, EIF2AK1, EIF2S3, ELOVL4, EPB41L4B,
ERMP1, ERP29, ESD, ESRP1, F5, FAM120A, FAM169A, FBXW2, FERMT1, FN1, FST, FTH1, GABRP, GAL, GANAB, GC, GLUL, GNPAT, GOLPH3, GSAP, GSTM3, HACD3, HAL, HDGFL3, HLA-B,
HMGB1, HSD11B1, IFITM1, IFITM2, IFITM3, IGFBP2, IGHMBP2, IL1RN, INHBA, IRF6, IRS2, JADE3, KCTD5, KDM7A, KIAA0040, KLHDC2, KLK10, KLK11, KLK5, KRT14, KRT16, KRT17, KRT23, KRT5, KRT6A,
KRT6B, LCK, LCN2, LEF1, LGALS8, LTB, LTF, LUM, MAOB, MCUB, MKI67, MKNK1, MKNK2, MKRN1, MLPH, MME, MMP2, MRPS16, MT1E, MT1F, MT1G, MT1H, MT1HL1, MT1M, MT1X,
MTUS1, NAXD, NEFH, NELL2, NMRK1, NR0B1, NUSAP1, OAZ1, OSR2, PALLD, PCDH9, PCSK6, PERP, PGD, PHF11, PI3, PIP, PKP1, PLAU, PLGRKT, PLPP2, POLR2J, POPDC3, PRDX1, PRPF4,
PSAP, PSAT1, PTGDS, PTPRCAP, QPCT, R3HDM2, RAB25, RAD23B, RAMP1, RBM5, RCBTB1, REEP5, RELB, RGCC, RGS2, RHOH, RIDA, RMND5A, RPA3, RXRA, S100A10, S100A14, S100A8, S100P, SAT1,
SCD, SDC4, SERINC5, SERPINA3, SERPINA5, SERPINB4, SERPINB7, SERPINF1, SGPP1, SLC11A2, SLC1A1, SLC25A15, SLC39A14, SLC47A1, SMARCA1, SMC1A, SOCS1, SOD2, SORBS2, SORD, SORL1, SOX9, SPIN1, SPRR1B, SYNM,
SYT1, TBX3, TFAP2C, TIMM22, TIMP1, TMEM230, TMEM259, TP63, TPD52, TRIM2, TRIM29, TXNIP, UBA1, UBE3C, UGT2B4, VAMP1, VIM, VSNL1, VTCN1, VWA8, ZBED2, ZFP36L2

Gene list: SA-1456102
